Organism: Homo sapiens
Source: Enrichr library LINCS L1000 Chem Pert
Set type: genes differentially expressed after treatment with a drug or compound
Resource: https://clue.io/

Up-regulated or higher (23):
- SMNDC1 (survival motor neuron domain containing 1)
- CCR3 (C-C motif chemokine receptor 3)
- CRY2 (cryptochrome circadian regulator 2)
- GDI2 (GDP dissociation inhibitor 2)
- PTK2B (protein tyrosine kinase 2 beta)
- CDHR1 (cadherin related family member 1)
- MELK (maternal embryonic leucine zipper kinase)
- ADH5 (alcohol dehydrogenase 5 (class III), chi polypeptide)
- ZNF586 (zinc finger protein 586)
- HLF (HLF transcription factor, PAR bZIP family member)
- DDX10 (DEAD-box helicase 10)
- BBX (BBX high mobility group box domain containing)
- HSPH1 (heat shock protein family H (Hsp110) member 1)
- IGHM (immunoglobulin heavy constant mu)
- DNAH9 (dynein axonemal heavy chain 9)
- PHGDH (phosphoglycerate dehydrogenase)
- SYNGR3 (synaptogyrin 3)
- ASRGL1 (asparaginase and isoaspartyl peptidase 1)
- AKAP9 (A-kinase anchoring protein 9)
- GYG2 (glycogenin 2)
- ALDOB (aldolase, fructose-bisphosphate B)
- POLD4 (DNA polymerase delta 4, accessory subunit)
- AMZ2 (archaelysin family metallopeptidase 2)

Down-regulated or lower (21):
B4GALT4, ATF1, NUS1P3, CARMIL1, APIP, ACSBG1, RECK, ARID5B, EN1, ARHGAP35, TMEM106C, HNRNPH3, KIF18B, IFT81, ID4, NABP1, ADAR, KRT31, ID3, BCLAF1, ITM2B

Gene set: CPC009 PC3 6H-BRD-K89224880-10.0
